CPC006 MCF7 24H-cay10618-10.0
Homo sapiens, Enrichr library LINCS L1000 Chem Pert

Set type: genes differentially expressed after treatment with a drug or compound
Resource: https://clue.io/

Up-regulated or higher (108):
ADAM11, ADCYAP1, ADH5, AK2, ALMS1, AMACR, AP1M2, APBB2, APEH, APOE, AQP7, ARHGEF10, ARID5B, ASMTL, ASRGL1, ATRAID, BHLHE40, C2CD5, C2orf68, CACNG4, CACNG5, CALM1, CAV1, CAV2, CBLL1,
CCL17, CCL25, CCR9, CD209, CDC42EP4, CDH3, CDHR1, CEP104, CEP76, CFH, CHRNA9, CNTN2, COL4A3, COL8A2, COPS2, CRTC3, CRY2, CTRB2, CTSB, DAPK1, DAZAP2, DCAF10, DCAF8, DDX18, DNAL4,
DNMT3L, DPM2, DR1, DRD2, DSG2, DTL, DUSP22, ERLIN1, ESR1, EXD3, EYA2, FAH, FAXDC2, FBXL12, FBXL6, FBXO9, FDFT1, FOXC2, FOXI1, FOXM1, FRMPD1, GABRB3, GLI2, GOLPH3L, GRID2,
HNF4G, HSD17B11, IDH2, ITGA8, ITGAE, ITGB2, JUN, KRT5, LHFPL6, MAIP1, MAPKBP1, NVL, PGM1, PKLR, POU5F1P4, PPARG, PROS1, PTK2B, RAC2, RAD50, REEP4, SLC25A13, SMC1A, SNCA, SPAG7,
TAF1A, TIPARP, TMEM106C, TRIM13, UBQLN2, USP14, ZSWIM1, ZWINT

Down-regulated or lower (111):
LPCAT4, CYP2C9, JMJD6, GPX7, CDC6, CACNG1, NPAS2, OXCT1, DCAKD, ACTA1, DPAGT1, MBTPS1, COL4A6, FRAT1, CDH18, TIMM17B, PTPRF, CD7, ASTN1, ANKRD12, GUCY1A2, GDF2, GML, ZSCAN12, ALOX12B,
TRAM2, NENF, MYL9, ZSCAN16, PEX11A, NR2E3, ADGRE3, GAS7, MAPK9, BCAR3, KNG1, HPCA, AMD1, IKBKE, SMC4, NOP14-AS1, PLEKHJ1, GFI1B, DAPK3, AMH, CDC14B, THAP12, ARHGAP26, APAF1, RALA,
IFNA2, IL1B, ERG, TOR1A, SACK1E, PAK4, GPATCH3, DCAF16, ETAA1, BBS10, ATXN2, NUP188, BABAM2, DBN1, CAPNS1, GNAS, MPP3, PAFAH1B3, ARAP3, IL1R1, ANK2, PTPN21, H2AC6, ARL1, EED,
BCL6, FXYD3, COL5A1, CCNB1, LAGE3, APBB2, PKIG, PTMA, ANXA11, SMARCC1, CASK, CENPA, FLJ11292, ANKRD13C-DT, ZYX, ANO10, ADAM5, CAPRIN1, AIF1, ITGB4, APPBP2, CCT5, CNOT4, FOLH1, UBE2A,
CDC16, AQP1, MAPK13, FRAT2, ATP8B4, ALOX12, H2AC4, AGXT, NR4A2, FLAD1, H2BC9
